Set: NOTCH3 KD human GSE27424 sample 1410
Species: Homo sapiens
Database: Enrichr library Gene Perturbations from GEO
Study: GSE27424
Set type: genes differentially expressed after knockdown, knockout, mutation or overexpression of the named gene
Resource: http://www.ncbi.nlm.nih.gov/geo/

Up-regulated or higher (338):
COL5A1, ZNF850, CENPA, MCM10, GRB14, LAPTM5, ZGRF1, ZNF804A, APOC1, NUF2, SLC2A10, KYNU, PDE4B, FASN, CDCA3, STON1, NCAPD2, PMCH, SLFN13, CAVIN2, BUB1B, CIT, DHFR, SPAG5, KCTD14,
LIF, E2F2, PDZRN3, RECQL4, DTL, DCN, EPB41L3, BLM, LRRC20, POLA2, SLCO1B3, BCL2, ROS1, RGL1, LOC100288693, CCDC77, ASPM, CDCA8, CXCL6, UBE2C, CHRNA9, CDC45, PCLAF, PDK4, TNFRSF11B,
DUXAP10, STIL, HELLS, E2F1, LAMA2, ARHGAP11A, KIF14, BCHE, P3H3, ASB9, ZEB2, CEP78, HSD11B1, PTPRG-AS1, MIR155HG, NDC80, RHOBTB3, ZNF367, IRAK3, E2F8, LOC100506691, TOX2, MCF2L2, CPPED1, GINS1,
LSAMP, CHST2, CCNA2, PEG10, MCM2, ANLN, TROAP, JCAD, PRR16, PKN1, KRTAP19-1, BGN, MCM7, PIF1, CSF3, TK1, CAMK4, DNAJC12, NAP1L3, PBK, CIP2A, PITX2, KLHL23, PSRC1, PCDH18,
SUSD5, EGLN3, HMMR-AS1, EHD3, CKAP2L, TPX2, GYPC, FEN1, ZNF239, VASH2, MMP13, MGMT, BIRC5, GREM1, HJURP, GLDC, FAM13C, CXCL1, HMMR, SLC7A2, ANPEP, CCNB1, HSD17B6, SRGN, GNG11,
CENPV, FANCI, LOC100130911, NEIL3, GPR173, KIF23, SLC43A1, MEF2C, LOC728819, KIF20A, ALX1, EXO1, STATH, RNF175, TREM1, CD320, HSD17B3, JAM3, SV2A, UBE2T, LOC338620, KIF11, CCN2, CRIP1, KIF2C,
TRIP13, TMPO-AS1, MYCN, ITM2C, DISC1, H3C3, SYNM, ALDH1A1, CNRIP1, SHISA2, PLK4, SHISA3, CDH2, CDC25C, FOXG1, DNA2, TUBB1, TNF, GNG2, CDCA7, RRM2, PTPRO, POLE2, SLC43A3, SLITRK5,
PTPRD, ADAMTS3, KIF15, TIPE1, IGFBP4, DLGAP5, CPAP, ASF1B, CYP24A1, SKA3, BEX1, RAD51AP1, PALM2AKAP2, ANXA6, FIRRM, KIFC1, ATAD2, CD70, PNPLA3, PLAT, PCSK1, ZC4H2, CENPE, RGS7, MGC12916,
C8orf88, GFPT2, SALL1, MND1, FADS1, SPOCK1, NUSAP1, VCAN, ERCC6L, AURKA, CLDN11, EVA1A, PCOLCE2, EEIG2, CLPB, GPR19, FAP, CDCA2, SLC39A8, CXCL8, CDC20, ICAM1, SGO2, GLYR1, NCAPH,
PLK1, PRC1, PTN, PELI2, MRGPRX3, TTK, WDR76, GSTT2, PCYT2, TCF19, NRGN, CENPM, DKK1, LOC100288985, TCIM, DDIAS, SPC25, CCN1, SPRY2, TGFBR3, FDCSP, CABLES1, FOXC2, TBXA2R, MCM5,
CENPF, ODAD2, EPDR1, CNPY4, LOC100507424, DUXAP9, POLM, MKI67, FAM216A, MYOM2, NCAPG, LOC285628, IFNK, GEM, RBMY1J, NBEAP1, KCNN4, SLITRK4, LYPD6, TNFAIP6, ZNF788P, KIF18A, PLSCR4, HSPA12A, CDT1,
PLEKHH2, ZFPM2, EDIL3, FIBIN, NCAM1, IL6, PIMREG, SERTAD4, ESM1, ATAD5, RSPO3, LMNB1, RNF144A, BUB1, SPC24, MCM3, SHCBP1, LMO2, CD302, FANCB, FOXF2, CYP4F11, FBXO5, KIF4A, SLC47A1,
NCAPD3, NEK2, RGS17, TNIP3, SUV39H1, VMA12, CDK1, NOVA1, MYBL2, STC1, SLCO4A1, SACK1D, CHRNA5, CDKN2C, KNTC1, FSTL1, RASA3, LOX, ESPL1, KIF18B, SH3RF3, TDO2, KLRC1, KCNJ15, RUMY4,
FBN1, EPHA7, CRISPLD1, FKBP10, ENO2, FOXM1, F2RL2, TACC3, ARHGAP33, HS3ST3A1, DEPDC1, CDCA5, FGF14-AS2

Down-regulated or lower (262):
CD14, TMPRSS11B, PLA2G2A, TM7SF2, GRHL1, RASGRP1, ECM2, SULT2B1, CDH16, ATP6V0D2, SEMA5B, GDPD3, SPINK7, CRB3, C7orf57, PCP4L1, LINC01094, WFDC12, LEMD1, KLK11, ATF3, MX2, TLCD2, ADH7, BPIFC,
VGLL1, TAFA2, LY6G6C, LOC100510224, PAQR5, TMEM125, LYPD6B, CHAC1, S100A12, PLEKHG1, PITPNM3, GUCY1A1, LY96, PAQR6, KRT24, IL36RN, GGT6, TMEM61, TMEM38A, LOC100506418, LINC00900, FBXL16, KLK12, KRT13, CXCL17,
ALDH5A1, UGT1A10, ABHD5, PCGF5, CERS3, LCE3D, ADGRG1, MFSD6, CYP4F3, TMC4, EPSTI1, CARD18, TSLP, DOCK8, ZNF114, SDCBP2, SAMD9L, SLC16A14, CAMP, RAB39B, LOC100506267, SLC16A4, CCDST, SDSL, LOC692247,
CMKLR2, QPCT, CYP39A1, CLIC3, PAPPA2, MAFB, ADAP2, TRIB3, DEFB1, TXNIP, POU2F3, LOC101929224, DSCAM, C1orf210, KLK7, LRAT, TMPRSS11E, RBP7, SYBU, C1orf54, LOC100129907, NOD2, TYMP, SGPP2, EPHX3,
KLK5, NUPR1, TMEM45B, PCDHAC2, ALOXE3, ARHGAP26, DAPL1, TEX101, DUOXA1, METRNL, DUOX2, TMC6, CYP2C18, CEACAM6, CEACAM5, KLK8, NMRAL2P, PNLIPRP3, XK, SERPINA3, HOPX, MIR22HG, H2AC18, TMEM200A, LOC100507644,
CYP1A1, LOC100507307, PLBD1, KIF21B, MXRA5, ALDH1L2, PCLO, LGALS7B, LOC284561, CCNA1, IRF5, A2ML1, CASC15, FRY, BEX2, ERC2, SBSN, RHOV, STX11, SPINK5, IFI6, AADACL2, RDH12, LINC00865, CLCA4,
ACE2, LOC100506918, LOC100506979, SPRR2C, LCN2, SYNGR3, CWH43, UGT1A4, H2BC4, XKRX, SCEL, KRT23, FGF19, OASL, TMPRSS4, NECTIN4, CAMK1D, ABCA12, CYB5R2, DHRS9, H2BC21, KRT80, PPFIBP2, SOCS2-AS1, SACK1C,
IL1RN, KCNT2, EXPH5, SPRR3, SLC5A1, SMIM5, MX1, IRF7, KRT1, BEX4, CASP5, NCF2, BBOX1, MYO5B, BNIPL, FSIP1, C6orf132, CEBPA, B4GALNT3, ALOX15B, OAS1, STX19, KRTDAP, TNFRSF9, SLC15A3,
CEACAM19, SIPA1L2, SLC24A3, KLK13, STC2, SLAMF7, TRANK1, LOC401317, TTC9, VNN3P, KRT4, INHBE, NEBL, NWD2, CYRIA, FUT3, ANKRD22, ADRB1, CYSRT1, ZDHHC21, SLC28A3, PLAAT2, IFI44L, ZNF501, ZNF385C,
PRPH, VLDLR-AS1, CLDN1, EPHX2, H2AC19, ARHGAP27, SLC6A9, CAPNS2, DSG1, LOC388820, TPRXL, CLDN7, PGLYRP4, MUC15, S100P, APOBEC3A, PRSS3, SYTL5, TCN1, ARRDC4, MYRFL, CTH, DLX3, TTC39A, LINC00592,
ENTPD2, IL2RG, BLNK, ETV7, ALDH3B2, ST6GALNAC3, MLIP, RHCG, KLF8, BAMBI, SLC6A14, ALOX12B
